Organism: Homo sapiens
Source: Harmonizome dataset Tahoe Therapeutics Tahoe 100M Perturbation Atlas
Set type: drug perturbation
Association: gene-drug perturbation associations by differential expression of gene following drug perturbation
Measurement: gene expression by RNA-seq

Increased expression (100):
- GAPDH (glyceraldehyde-3-phosphate dehydrogenase)
- GRAMD1B (GRAM domain containing 1B)
- PM20D1 (peptidase M20 domain containing 1)
- PDE4D (phosphodiesterase 4D)
- PSD3 (pleckstrin and Sec7 domain containing 3)
- ASPH (aspartate beta-hydroxylase)
- MCL1 (MCL1 apoptosis regulator, BCL2 family member)
- SPTBN1 (spectrin beta, non-erythrocytic 1)
- FNDC3B (fibronectin type III domain containing 3B)
- ESYT2 (extended synaptotagmin 2)
- DST (dystonin)
- HSP90AA1 (heat shock protein 90 alpha family class A member 1)
- GBE1 (1,4-alpha-glucan branching enzyme 1)
- TBXT (T-box transcription factor T)
- NRCAM (neuronal cell adhesion molecule)
- TXNRD1 (thioredoxin reductase 1)
- FLNB (filamin B)
- MT2A (metallothionein 2A)
- CDH11 (cadherin 11)
- EEF2 (eukaryotic translation elongation factor 2)
- CENPF (centromere protein F)
- EPB41L3 (erythrocyte membrane protein band 4.1 like 3)
- SLC2A13 (solute carrier family 2 member 13)
- COL8A1 (collagen type VIII alpha 1 chain)
- EFNA5 (ephrin A5)
- GPRC5A (G protein-coupled receptor class C group 5 member A)
- IGFBP3 (insulin like growth factor binding protein 3)
- DYNC1H1 (dynein cytoplasmic 1 heavy chain 1)
- TBC1D8 (TBC1 domain family member 8)
- SLC2A3 (solute carrier family 2 member 3)
- POTEF (POTE ankyrin domain family member F)
- PDE10A (phosphodiesterase 10A)
- MYOF (myoferlin)
- PPFIBP1 (PPFIB scaffold protein 1)
- DOCK4 (dedicator of cytokinesis 4)
- SERPINB2 (serpin family B member 2)
- LIMCH1 (LIM and calponin homology domains 1)
- FTL (ferritin light chain)
- BASP1 (brain abundant membrane attached signal protein 1)
- TOP2A (DNA topoisomerase II alpha)
- PCBP2 (poly(rC) binding protein 2)
- MSN (moesin)
- TNFAIP3 (TNF alpha induced protein 3)
- RPL3 (ribosomal protein L3)
- MKI67 (marker of proliferation Ki-67)
- SLF1 (SMC5/6 complex localization factor 1)
- MFF (mitochondrial fission factor)
- PCBP3 (poly(rC) binding protein 3)
- PTGR1 (prostaglandin reductase 1)
- ERRFI1 (ERBB receptor feedback inhibitor 1)
- HSP90AB1 (heat shock protein 90 alpha family class B member 1)
- EZR (ezrin)
- PABPC1 (poly(A) binding protein cytoplasmic 1)
- BNIP3 (BCL2 interacting protein 3)
- APLP2 (amyloid beta precursor like protein 2)
- NDRG1 (N-myc downstream regulated 1)
- ITPRID2 (ITPR interacting domain containing 2)
- COL5A2 (collagen type V alpha 2 chain)
- SLC39A8 (solute carrier family 39 member 8)
- LDHA (lactate dehydrogenase A)
- GPC6 (glypican 6)
- HSPD1 (heat shock protein family D (Hsp60) member 1)
- KMT2E (lysine methyltransferase 2E (inactive))
- TMX4 (thioredoxin related transmembrane protein 4)
- PHLDA1 (pleckstrin homology like domain family A member 1)
- BDNF (brain derived neurotrophic factor)
- ENO1 (enolase 1)
- MTR (5-methyltetrahydrofolate-homocysteine methyltransferase)
- SEMA3A (semaphorin 3A)
- RNF19A (ring finger protein 19A, RBR E3 ubiquitin protein ligase)
- RGS2 (regulator of G protein signaling 2)
- MGAT5 (alpha-1,6-mannosylglycoprotein 6-beta-N-acetylglucosaminyltransferase)
- ZNF292 (zinc finger protein 292)
- EEF1A1 (eukaryotic translation elongation factor 1 alpha 1)
- VMP1 (vacuole membrane protein 1)
- DCBLD2 (discoidin, CUB and LCCL domain containing 2)
- NQO1 (NAD(P)H quinone dehydrogenase 1)
- NPM1 (nucleophosmin 1)
- CD109 (CD109 molecule)
- NHSL1 (NHS like 1)
- PYGL (glycogen phosphorylase L)
- PRKD3 (protein kinase D3)
- PTPN12 (protein tyrosine phosphatase non-receptor type 12)
- PJA2 (praja ring finger ubiquitin ligase 2)
- LAMC1 (laminin subunit gamma 1)
- DNER (delta/notch like EGF repeat containing)
- RERE (arginine-glutamic acid dipeptide repeats)
- KTN1 (kinectin 1)
- KMT2C (lysine methyltransferase 2C)
- DGKD (diacylglycerol kinase delta)
- CTIF (cap binding complex dependent translation initiation factor)
- TPM3 (tropomyosin 3)
- ITGA6 (integrin subunit alpha 6)
- ELL2 (elongation factor for RNA polymerase II 2)
- CHD1L (chromodomain helicase DNA binding protein 1 like)
- NAMPT (nicotinamide phosphoribosyltransferase)
- PRELID2 (PRELI domain containing 2)
- FAM13A (family with sequence similarity 13 member A)
- ASPM (assembly factor for spindle microtubules)
- IGF2BP3 (insulin like growth factor 2 mRNA binding protein 3)

Decreased expression (100):
HSPA5, CD55, HSP90B1, CDH13, PDE3A, MDM2, TPT1, CYP1B1, DPP10, RPS24, BZW1, PDLIM5, CANX, HERC4, ABL2, ADGRD1, SMYD3, PLCB1, HLA-B, IARS1, NAP1L1, SLC7A11, PTMA, RABGEF1, SQSTM1,
TAF1D, ARF1, PLCB4, SOD2, EXT1, RAP1B, DNAH14, DENND1A, DHRSX, ARIH1, SLC7A2, VCL, CDK13, AOPEP, NT5C2, RANBP17, WDR43, RPL26, SAMD4A, GNB1, CUX1, CMSS1, ADAMTS6, GDA, RBMS3,
SMAD2, NTN4, KDM3A, FNDC3A, RPS6KC1, TTC28, IGF1R, S100A6, ANTXR1, NCKAP5, SLC25A37, MTHFD1L, GFPT1, LRPPRC, ARFGEF2, HDLBP, VTI1A, NUFIP2, CLIP1, RSL1D1, ATP1B3, CD44, IFI16, BMERB1, ATAD1,
SCD, SOX6, AGAP1, MARCHF6, RAB7A, USP15, STEAP1B, RAB31, CAMTA1, FOXC1, SOX4, HNRNPU, AEBP2, RPL34, RASAL2, NF1, MYPN, AFG2A, RPS27A, NALF1, RPL38, BZW2, RAB1A, PBX1, AUTS2

Gene list: Tirabrutinib_NCI-H460
Tirabrutinib perturbation in NCI-H460 cell line (Tahoe Therapeutics)
